CPC010 A375 6H-BRD-A54632525-10.0
Homo sapiens, Enrichr library LINCS L1000 Chem Pert

Set type: genes differentially expressed after treatment with a drug or compound
Resource: https://clue.io/

Up-regulated or higher (41):
- ABHD2 (abhydrolase domain containing 2, acylglycerol lipase)
- ADH5 (alcohol dehydrogenase 5 (class III), chi polypeptide)
- ANKRD26 (ankyrin repeat domain 26)
- APOA1 (apolipoprotein A1)
- APOC4 (apolipoprotein C4)
- ARFGAP1 (ARF GTPase activating protein 1)
- ASGR2 (asialoglycoprotein receptor 2)
- ASRGL1 (asparaginase and isoaspartyl peptidase 1)
- ATOSB (atos homolog B)
- ATP6V1F (ATPase H+ transporting V1 subunit F)
- BIRC2 (baculoviral IAP repeat containing 2)
- BRAP (BRCA1 associated protein)
- BRCA2 (BRCA2 DNA repair associated)
- C5 (complement C5)
- CASP1 (caspase 1)
- CLDN7 (claudin 7)
- CNOT3 (CCR4-NOT transcription complex subunit 3)
- CNOT8 (CCR4-NOT transcription complex subunit 8)
- CTDSPL (CTD small phosphatase like)
- DHRS12 (dehydrogenase/reductase 12)
- DLEC1 (DLEC1 cilia and flagella associated protein)
- DPT (dermatopontin)
- EPS15 (epidermal growth factor receptor pathway substrate 15)
- GHR (growth hormone receptor)
- GRN (granulin precursor)
- GTF2H3 (general transcription factor IIH subunit 3)
- IFI44L (interferon induced protein 44 like)
- IFNA2 (interferon alpha 2)
- IGFBP1 (insulin like growth factor binding protein 1)
- JPT2 (Jupiter microtubule associated homolog 2)
- KCNH6 (potassium voltage-gated channel subfamily H member 6)
- NOSIP (nitric oxide synthase interacting protein)
- PPP1R14B (protein phosphatase 1 regulatory inhibitor subunit 14B)
- PTPN22 (protein tyrosine phosphatase non-receptor type 22)
- RAP1GAP (RAP1 GTPase activating protein)
- SHTN1 (shootin 1)
- SLC27A3 (solute carrier family 27 member 3)
- SLC38A6 (solute carrier family 38 member 6)
- UBE2C (ubiquitin conjugating enzyme E2 C)
- ZNF821 (zinc finger protein 821)
- ZNF83 (zinc finger protein 83)

Down-regulated or lower (24):
UCP3, ISL1, PCM1, SMAD3, KDM3A, DTNA, HAVCR1, KNOP1, AOX1, NPR2, KLK8, EI24, HSPH1, ATP6V1C1, CYP2E1, LAPTM4A, MELK, AKR1A1, DNPH1, LMX1B, OXCT1, IGHM, IFT74, DPY19L2P2
